Organism: Homo sapiens
Source: Enrichr library L1000 Kinase and GPCR Perturbations
Set type: genes differentially expressed after knockdown, knockout, mutation or overexpression of the named gene
Resource: https://clue.io/

Up-regulated or higher (300):
ABCC9, ABHD18, ADAM10, ADAM22, ADAMTS9, AGGF1, AKIP1, AKIRIN2-AS1, ALDH3B2, ALX4, ARHGEF38, ARL2BP, ARSL, ATP2B3, ATP5F1A, AZGP1P1, BCKDK, BCL7B, BIRC5, C1QTNF3, C9ORF38, CACNA1F, CACNA1S, CACNA2D1, CAD,
CARD14, CCDC15, CCT6A, CD4, CDC6, CEBPG, CEP295, CHAC1, CHIA, CHRNA6, CHRNB3, CLCN4, CLEC4E, CLK3, CNTLN, COL4A4, COQ8A, COQ8B, CPSF1, CRHR2, CRISP1, CRISPLD2, CRYBB1, CTTN, DCAF17,
DDX31, DGCR11, DGKB, DIAPH2-AS1, DLG3, DMC1, DR1, DSCAM, DSTYK, DUSP21, ELAC1, ELAC2, ELOA2, EPB41L1, EPB41L5, ERC1, EXTL3, F2RL2, FAM215A, FBXL18, FBXO40, FEN1, FGF20, FGFBP1, FOXB1,
FOXD3, FOXE3, GABRG2, GDAP1, GJA9, GPATCH2, GPLD1, GPR137, GRID2, GRM8, GTPBP10, GZMB, HCAR3, HESX1, HFE, HNF4G, HOXA5, HOXB8, HOXD9, HRC, HRH4, HS2ST1, HSPB1, ICE2, IFNA16,
IFT54, IGSF6, IL17A, IL18R1, IL1RAPL2, IL25, IL36RN, IL9R, INSL6, IPO7, IQSEC3, KCNA5, KHDRBS1, KIAA1654, KIF14, KIR3DL1, KLRA1P, KMT2D, KRT19P2, LHX1, LILRA1, LIMK2, LINC00588, LOC100131298, LOC644450,
LRRC3, LRRC37BP1, LSG1, LZTS1, MAPK9, MARK3, MARS1, MC3R, MCF2, MCM4, MED18, MFAP1, MFSD11, MOCS3, MS4A2, MSX1, MSX2, MTAP, MTMR8, MTNR1A, MUSK, MUTYH, MYCNOS, MYEF2, MYH4,
MYO7B, MYOZ3, NAG18, NCR1, NEUROD2, NF1, NFKB2, NHLH2, NIPSNAP2, NME8, NPAP1, NPBWR2, NPHS2, NPY4R, NPY6RP, NRF1, ODF1, OGA, ONECUT1, OPRM1, OR10C1, PABPN1, PACC1, PATZ1, PCDH11X,
PCDH12, PCDHA2, PELO, PER3, PFKFB2, PHKG2, PIGC, PLA2G2F, PLEKHA2, PMAIP1, PMCHL1, POU4F3, PPARA, PPARD, PPP4R4, PRAMEF11, PRDM11, PRKAA1, PROZ, PRPF3, PSME3IP1, PTTG2, QTRT1, RAD17, RAD51,
RARS2, RASL10A, RAX, RBMS2, RBMY2FP, RELB, RENBP, RGS13, RGS7, RPL19, RPL5, RPL7, RPRM, RPS2, RPS6KA6, RRAS, RRBP1, RRH, RRS1, RUNX2, SAGE1, SCAND2P, SCN8A, SEC31B, SEMA3C,
SERPINE1, SERPINF1, SH2D3C, SHMT2, SIGLEC9, SLC1A7, SLC25A30, SLC25A31, SLC34A2, SLC7A1, SMAD4, SMCP, SMG7-AS1, SNX29P2, SNX3, SNX7, SOX14, SPACA1, SPAG11A, SPI1, SPTB, SSX7, ST3GAL4, ST8SIA2, STMN3,
STRN, STX2, TAAR3P, TACR1, TACR3, TAS2R4, TCF21, TCF4, TEP1, TEX13A, TLN1, TMEM204, TMEM94, TMUB2, TNFSF18, TNN, TNNI3K, TP53AIP1, TRAF3IP2, TRAIP, TRGV5, TRIM3, TRMT2B, TRMT44, TRPC3,
TSSK2, TUBB7P, TULP2, UBIAD1, UBXN8, UIMC1, USP2, USP29, VEZT, VWF, WDR45B, WNT3, WRNIP1, ZC3H7B, ZIC1, ZNF155, ZNF205-AS1, ZNF235, ZNF3, ZNF343, ZNF471, ZNF480, ZNF576, ZNF764, ZPR1P1

Down-regulated or lower (300):
RNASE4, METAP1, ELF1, COA3, FLT4, RPL41, SLC7A8, ZC4H2, SRC, PHAF1, HS3ST3B1, PCDHA5, CAMK2G, AGBL2, MORF4L1, AVP, ACE, HNRNPK, PARM1, H2AZ2, SYTL2, TTLL1, ZNF611, ZNF148, PRDM5,
MTMR4, NPR1, PASK, TEX10, DTNB, AHCYL1, ZCWPW1, PPP1R3D, WWC2, RASA1, WASHC4, ZDHHC13, PHLDA2, MMUT, ATP5F1C, RPL3, SYT5, TMEM238L, CEMP1, NUDT18, INTS6, CRYGD, SCAMP2, LMTK1, MTA2,
GFRA3, OGG1, ERCC6L, INTS7, PHF3, WNT1, NR2F6, CD302, RPS18, PCDHA10, H1-1, ABCC3, EIPR1, PHACTR4, CENPC, MYL4, SEPHS1, ACADS, SOCS3, OXT, MRPL49, RAB40AL, SAP130, RPS6KA2, RBM12,
EEF1A1, DALRD3, NPHP4, C11ORF48, DIAPH2, AGO3, PEX7, ACOT11, FANCC, ABHD6, RALGAPA1, CPT1A, RPS24, SYNGR2, LOC730101, ADGRF1, GPR132, FAIM2, GHSR, HIF1AN, MLLT10, SLC15A1, OR2F1, SLTM, PMCH,
ARL4C, ZMYND10, LPCAT4, BCL2, ZKSCAN5, ZNF292, DNAJB14, DDB1, STAG1, MRPS14, SCAMP3, SETMAR, YIPF2, FAM3A, IFNA6, THAP3, RPL13A, WDR11, CDK20, METTL5, SEMA4G, MTFR1, GPR27, DLC1, SGCB,
TTF1, TSC22D2, TCEAL2, BRD3OS, WIPF1, STX1A, RPL32, FKBP1B, OBSCN, GOT1, GORASP2, FMNL1, AGFG1, MATN1, TTLL5, SYDE1, ARMH3, ASRGL1, TXNRD1, SUPT20H, ZNF76, FUBP3, LIG4, SF1, GABPB1,
ST8SIA3, PKNOX1, DYM, TOP2B, FHL2, SLC5A5, BCHE, CYP39A1, DNAH7, BMPR1A, KIFC1, PSME2, CAPN11, SAP30L-AS1, CYFIP2, SKP1, DBNDD1, HSPB8, RBKS, TPCN1, GSK3B, POLR2B, SCARB2, LOC440434, UBXN4,
WIPI2, CACTIN, GUSBP11, CLPP, NDUFS7, GUK1, SACM1L, PPP3CA, SUCLG2, DYRK1A, CDC14A, ABTB2, MAP2K1, MS4A6A, H2AC4, CAMKMT, DUS4L, PANK3, ATG2B, HHLA2, SLC12A4, POLR2C, FAM171A1, PRKACG, KCNH4,
MTHFS, OPRL1, KYAT3, RDH8, PTEN, RIPK2, KYNU, HLA-F-AS1, HMOX1, PCCA, RAB11FIP5, IGHA1, MARCHF8, BAZ2B, ALG12, YPEL1, DDX52, BRF2, IMPDH1, ABCF2, TUBGCP2, TCTA, PIK3R3, NUBP2, ARHGEF9,
WTAP, NEK1, MDH2, RPL7A, CNNM1, CLDN15, GID4, FOXL1, TXNRD2, OR3A2, PPFIBP2, HDDC2, EDAR, RTN1, BORCS6, RPS4X, RWDD2A, COPB2, PSPN, TRAK2, ATP2C1, HMGCR, HABP4, CKAP5, CYBRD1,
SAXO6, MCUB, C1orf35, ACOX2, PIGV, CRBN, UTP11, MRM3, HSPA1L, SSNA1, ATP6V0A2, MKRN3, POU3F4, MVD, CACNA1B, CYTH1, DNM1, BFSP2, AQP3, HPS1, BHLHE41, SETD1A, GATA1, AANAT, SEC22A,
H2AC25, USF2, BCKDHB, FBXW11, LDHC, TRIM33, KDM1A, SDC4, AKAP3, KCTD5, LAMTOR2, LOC79999, SCRN3, RPL23A, NEO1, AKAP4, GTF3C3, AHNAK, GRIA3, PHF20L1, CLBA1, ANKRD26, COG7, SAMD14, DNAAF8

Gene list: PRKX knockdown 96h HCC515
